GGTI-2133
Homo sapiens, Enrichr library LINCS L1000 Chem Pert Consensus Sigs

Set type: genes differentially expressed after treatment with a drug or compound
Resource: https://maayanlab.cloud/sigcom-lincs/#/Download

Up-regulated or higher (246):
ABCA2, ACAT2, ADGRE5, ADGRG6, AGL, AKR7A3, ALDOB, ANKRD10, ANXA4, ANXA9, AP3S1, ARG1, ARHGAP15, ARHGEF6, ASAP2, ASPN, ATP2A3, ATP2B1, ATP2C2, BMI1, BTG1, CACNA2D2, CANT1, CAPN3, CASP2,
CBX3, CCP110, CDH19, CDKN1B, CDV3, CEACAM6, CHN2, CHRNA1, CKM, CLDN10, CLEC3B, CLSTN2, CNOT4, COCH, COG7, COL15A1, COL2A1, COL9A2, COMP, CORO1A, CREB1, CRIP2, CRP, CXCL9, CYP2E1,
DAPK1, DCN, DEFA4, DEPTOR, DES, DLC1, DMBT1, DMTF1, DPYD, E2F2, ECM1, EDNRA, EEIG1, EFEMP1, EFNB2, EHF, ELOVL2, ENO3, ENPEP, ENPP1, EPHA3, FAR2, FCGR3B, FCN3, FGFR4,
FGL1, FOXD1, FOXF1, FRS2, GATA6, GDI1, GDPD3, GEM, GFRA1, GLUL, GNAS, GPNMB, GPR137B, GTF2I, GUCY1A1, GULP1, HAMP, HIRIP3, HOMER1, HOXC10, HOXC6, IFT122, IGFBP1, IGFBP5, IKZF1,
IL13RA2, IL1B, IL2RG, INTS8, IPO13, IRS1, ISL1, ISLR, ISOC1, ISYNA1, JAM2, KIF1A, KLHL24, KLHL41, KMO, LDB3, LGALS3BP, LGALS4, LRRC17, LTBP1, MAPK1IP1L, MB, MBP, MEIS2, MFAP4,
MGP, MMP9, MNAT1, MOXD1, MPDZ, MRPS16, MSRB2, MTA1, MTUS1, MUC5AC, MYBPC2, MYCN, MYH11, MYL1, NCAM1, NFE2L1, NFKBIB, NPDC1, NPRL2, NXF3, OAZ1, OLFM1, OLFM4, OSR2, P2RX5,
PBLD, PDGFRB, PDLIM3, PFN2, PIK3C2B, PIK3R1, PLA1A, PLCG2, PLLP, PLN, PPP1R3C, PRMT1, PRR7, PSCA, PSD3, PTGER4, PTGES, PTGIS, PTP4A2, PTPN18, PTPRD, RAB29, RAB8A, RASA1, RBL2,
REEP1, RIDA, RNF128, RNF167, RNH1, ROBO1, RRAGD, RUNX1T1, RUVBL1, S100P, SCAMP2, SCRN1, SCUBE2, SDS, SELE, SERPINA3, SERPINA4, SERPINA5, SGCE, SGPP1, SHB, SIX1, SLC12A2, SLC16A6, SLC24A3,
SLC35E2B, SLC75A1, SLIT2, SMC1A, SNAI2, SOBP, SPINK1, STK39, SULF1, TAGLN2, TANC2, TATDN2, TBCB, TBX2, TESC, TFF1, THBS1, THBS2, TM4SF4, TMEM176A, TMEM50B, TNNC2, TNNI1, TNNI2, TNNT1,
TNNT3, TRAPPC6A, TSPAN8, TTN, TWIST1, TXNIP, U2AF1, UBA1, UGCG, UGT2B15, VAT1, VCAM1, VNN1, WDTC1, WFDC1, WSB1, YME1L1, YTHDF1, ZNF586, ZNF638, ZSCAN18

Down-regulated or lower (245):
TGFBI FABP4 FERMT2 ADIPOQ ITGA5 CHN1 CSTA ACSL1 RPS4Y1 GSTP1 SNAP25 MRPL33 CTNND1 DDX3Y GABRE COL18A1 ARCN1 BTG2 HNMT RHOBTB3 PUF60 SC5D IGF1 CHGB BAZ1A
ATP6V1D IRF8 SDC1 CAST KRT10 EMP1 SSX1 CLDN8 S100A6 CD36 CD14 EIF1AY KRT15 FTH1 CYP4B1 DSG3 ID4 VSNL1 USP18 CMPK1 GSTT1 CDS1 SLPI NINJ1 RAI14
INHBB RBM47 LXN CRKL HEBP2 TNFSF10 RBM34 RGCC KRT17 RNASE6 GLIPR1 SLC43A3 NELL2 ANPEP PODXL CLCA2 S100A9 CDC50A LBH RIN2 FCER1A NNMT CD59 MELK SLC7A11
LCP1 SERPINB3 KLHDC2 PGAM1 HOPX DHRS3 HBD NT5DC2 TPM1 ABLIM1 UPP1 CARTPT MUC16 SCGB2A1 TM4SF1 PLPP1 LY6D BTBD3 GAL KDM5D GCLM TFB2M AKR1C2 MMP1 CRYAB
SOSTDC1 FASTKD5 HOXB7 ARID5B SLC30A1 MYCL REXO2 PRDX2 SELENOP NOS3 SPRR1B RCN1 ADM CDC42EP3 SFRP1 SIRPA NACC2 EDNRB SCNN1A CHMP5 PDZK1IP1 MYC STMN2 EGR1 CASP10
PEA15 BPHL CXADR TPM4 GPX1 NTRK2 ASPH DHCR24 SPON1 TFAP2C SLC2A3 INAVA ADA2 MPZL2 GYG2 MSLN SORL1 HSPA12A AKR1B1 NRXN3 ELOVL5 KRT18 TACSTD2 KRT7 CTSZ
PRKAR2B MPO SLC25A14 ALCAM DUSP5 SLC1A3 AHSP TNFRSF21 TXN KRT1 IQGAP2 S100A7 KRT6A C3 TRIM68 AZGP1 COL4A6 APLP2 LGALS3 BID TKT PTPRM KRT14 KRT5 CACNB2
TAGLN PPOX ALAS2 VCAN LEP MTCL1 HBB MAP3K5 CDH3 TIMP4 HMGCS2 CYB5A NEDD9 JCHAIN IRS2 PIP CTSB LIMCH1 STK17A KRT81 PERP PRKCD PPL TAL1 AKR1C3
GPATCH8 ZNF281 NUCKS1 RBM3 NME4 ANXA2 QPCT SLC2A1 MALL THY1 RAPGEF2 INA PLIN1 DSP FZD5 SLC4A1 NEFH ANXA1 SCGB1D2 DLD UBQLN2 CD200 PTH2R HMBS PAK1
CES3 NAMPT SERPINB5 MMP7 S100A2 TUBB2A AQP3 AKR1B10 FOLR1 CD55 CALU HEATR1 CNN2 CDH1 SCG5 GCLC PON2 HMGB3 PI4KA CHEK1
